# Influence Of Hdac4 Reduction On Expression In 9 Wk WT Mice GSE38218

Organism: Homo sapiens
Source: Enrichr library HDSigDB Human 2021
Set type: gene signatures collected for Huntington's disease research
Resource: https://www.hdinhd.org/

Genes (204):
ABCB10, ABI3BP, ABLIM3, ACBD7, ADK, AFAP1L2, AKR1C1, AKR1C2, AKR1C3, AKR1C4, AMPD2, ANGPTL1, ANKRD29, APOLD1, AQP11, AQP3, AQP6, ARG2, ARHGAP22, ARMC9, ASB1, BHLHE22, BTG1, C1QL3, CACNG5,
CBLL1, CBLL2, CCN4, CD200, CDCA7, CDHR1, CHL1, CHN2, CITED2, COL24A1, CPA6, CREBZF, CRY1, CSDC2, CSF2RB, CYS1, DCX, DENND2A, DEPTOR, DLX1, DLX2, DLX5, DLX6, DLX6-AS1, DNAH9,
DOC2GP, EDN1, EEPD1, EML5, EOMES, EPHA6, EYA4, F12, FAM184A, FAM204A, FAM20C, FAR1, FASTKD3, FBXO3, FILIP1L, FRMD3, GPC2, GPSM1, GPSM2, GRIP2, GRM4, HDAC4, HEY2, HIP1, HMGB2,
HOMER2, HSPA1A, HSPA1B, IGF1, IGFBPL1, IGSF3, IL2RG, IRS1, ITPRIPL2, KANK3, KAT2B, KCNB1, KCNIP1, KCTD14, KCTD4, KIF1A, LCP2, LGR5, LHFPL6, LIMA1, LIPA, LRG1, LRRTM3, LYPD4, MAP3K1,
MBD2, MEIS2, METTL27, MGST2, MITF, MS4A15, MTUS1, MYCL, MYCLP1, NAV2, NCAPD2, NMB, NPPA, NTN4, PACSIN2, PAM, PBX3, PCBP3, PCCA, PCDH19, PCNP, PCP4, PCP4L1, PDE1C, PDLIM7,
PELI2, PKNOX1, PLBD1, PLEKHA2, POFUT4, PPARGC1A, PPP1CC, PPP3CC, PPTC7, PRDM1, PRDM8, PRM1, PRSS23, PTPRK, PTPRM, PTPRU, RAB37, RAB43, RAMP1, RASA1, RASSF4, RCVRN, REP15, RHCG, RMDN1,
RNASE10, RND3, RRAGD, S100A5, SALL3, SCUBE2, SEC14L1, SEMA3C, SFRP2, SH3BGRL2, SHB, SHISA3, SLC2A14, SLC2A3, SLC7A14, SLCO5A1, SLIT1, SMIM10L1, SMTNL1, SNORC, SNX7, SOX4, SP8, SPAAR, SPATA3,
SPON1, SPRN, SPSB4, SPX, STARD8, STK25, STK38L, STOML3, SVIL, SYT13, TBX21, TENM2, TH, TLL1, TMOD1, TMPO, TRDN, TRIM42, TRIM62, TRIM67, TSHZ1, TUBA8, TUBB6, UBASH3B, UPK1B,
UPP1, USP40, WWP1, ZIC3

Study: GSE38218
